Organism: Homo sapiens
Source: CM4AI KOLF21J CRISPRi Gene Perturbation Atlas, Harmonizome

Up-regulated genes (245):
FAM156A, PIP4K2B, KAT5, STAB1, CD22, ECM1, PAX8, TG, HACL1, BPIFC, PRR15L, MRAS, MS4A4E, UNC45B, POTEI, C5AR2, EPO, ACADL, STK33, RTP3, PTH, SPTBN2, ARFGEF1, KLHL35, ORAI3,
EHBP1, MAMLD1, STX10, METTL21C, POT1, PXT1, PCARE, TUBB8B, SF3A1, TIMM44, CFAP61, KIAA1755, GIMAP1, TTLL9, P2RX2, DEFB109B, DRC1, OLFM4, CCR3, SIDT1, RAPSN, TTC22, TEX52, RHCG, SCGB1A1,
FMR1, IL9R, CCR6, TMEM88, KRT40, KCNA7, SLC6A20, ARMCX5-GPRASP2, LGALS4, IQCF1, GPBAR1, CGB7, SIGLECL1, HKDC1, TMEM253, GRM2, SLC23A3, GML, ADAD2, EXO1, CYP26A1, ZC3H12D, SLC16A11, S100A10, GAD2,
GNB4, WDR83OS, CIMAP1B, MAGEB17, SRSF9, JAGN1, CEMP1, LILRA6, MPP4, CD5, OR56A4, KLRC2, PDE6C, POGK, SLC6A13, ZNF556, SIRPB1, MYEOV, USP42, ZMYND10, SOWAHB, ICAM4, PASD1, YEATS4, NXPH4,
LRRC25, GNA11, LTK, KCNV1, OSGIN1, TBPL2, ICE1, NUTM2D, CSTL1, RAB36, WNT11, NPIPB9, LYVE1, CLEC18C, GPR85, OR13H1, RANBP3L, GDF9, PTPN7, RALGDS, DAW1, HTR3C, SCARA5, SLC34A1, ESM1,
AKNAD1, RAD9B, OR7C1, PRDM16, SHH, RRAS, SUSD2, TMEM89, ODAD2, VAX2, SH3TC2, SFTA2, TRIM31, MROH2B, DPYS, SLC7A7, SLC39A12, AVP, DEUP1, OR4D9, CYP2S1, TMEM176B, EGFL6, MYH15, SPDEF,
BTC, KIF12, SPACDR, KCNMB4, OTOF, MORN5, CFAP263, TMPRSS11E, MCHR1, CNIH4, CDC37L1, ASCL5, ZNF578, NSG1, NAT16, GIMAP4, HHIPL1, FOXJ1, FBXO15, ZPLD1, ACOT12, LPAR5, TADA3, NELL1, GPR162,
LKAAEAR1, SLITRK6, GIMAP8, ZNF467, SBSN, SPINT3, CPSF1, TPPP3, SLC22A8, C11orf87, STEAP2, GLRA3, ZNF385C, ELAVL4, ASCL3, IBA57, JAML, CRYBA4, FAM151A, SPINK4, FAM53A, MT1M, UBA7, HES2, TCEAL4,
CCDC27, TRPC5OS, INSRR, BSX, RPL17, ABCF1, ADSL, KRTAP13-4, IZUMO1R, SLK, SOST, LTF, EVPLL, NSG2, PNMA5, NCF1, SPMIP9, EPX, CSF1R, HCRT, SPATA16, CA5A, SPMIP10, MYZAP, SLC46A2,
CLNK, FRG2C, HSPA5, HUS1B, TSPOAP1, CHRFAM7A, OR1R1, TNNI2, PTGER1, MRC1, TF, SLCO2B1, ENTPD8, GPR26, PDILT, SPP2, SMOC2, ABHD15, APOA5, ST18

Silenced gene: ZNF30
